Organism: Homo sapiens
Source: Enrichr library LINCS L1000 Chem Pert
Set type: genes differentially expressed after treatment with a drug or compound
Resource: https://clue.io/

Up-regulated or higher (27):
- NPAS2 (neuronal PAS domain protein 2)
- LOX (lysyl oxidase)
- NR3C1 (nuclear receptor subfamily 3 group C member 1)
- FRMPD4 (FERM and PDZ domain containing 4)
- COQ6 (coenzyme Q6, monooxygenase)
- HUS1 (HUS1 checkpoint clamp component)
- TAF6 (TATA-box binding protein associated factor 6)
- SYNRG (synergin gamma)
- IQSEC3 (IQ motif and Sec7 domain ArfGEF 3)
- BICD2 (BICD cargo adaptor 2)
- IDH2 (isocitrate dehydrogenase (NADP(+)) 2)
- PLCE1 (phospholipase C epsilon 1)
- MYO10 (myosin X)
- DIPK2B (divergent protein kinase domain 2B)
- PTMA (prothymosin alpha)
- CMAS (cytidine monophosphate N-acetylneuraminic acid synthetase)
- ADH5 (alcohol dehydrogenase 5 (class III), chi polypeptide)
- GYS1 (glycogen synthase 1)
- MVB12B (multivesicular body subunit 12B)
- TCF12 (transcription factor 12)
- CAD (carbamoyl-phosphate synthetase 2, aspartate transcarbamylase, and dihydroorotase)
- ID3 (inhibitor of DNA binding 3)
- PPP1CA (protein phosphatase 1 catalytic subunit alpha)
- NTRK2 (neurotrophic receptor tyrosine kinase 2)
- ID4 (inhibitor of DNA binding 4)
- CPD (carboxypeptidase D)
- CEP76 (centrosomal protein 76)

Down-regulated or lower (12):
- BLOC1S1 (biogenesis of lysosomal organelles complex 1 subunit 1)
- CCDC33 (coiled-coil domain containing 33)
- CD7 (CD7 molecule)
- ELAVL1 (ELAV like RNA binding protein 1)
- FKBP4 (FKBP prolyl isomerase 4)
- FOXJ3 (forkhead box J3)
- GAA (alpha glucosidase)
- GRN (granulin precursor)
- HCG4 (HLA complex group 4)
- HEMK1 (HemK methyltransferase 1, mitochondrial release factors N(5)-glutamine)
- SMC4 (structural maintenance of chromosomes 4)
- TBC1D31 (TBC1 domain family member 31)

Set: CPC013 MCF7 24H-BRD-K24014699-10.0
